Gene set: Jak Stat Inducing Protumorigenic GSE131300 1
Species: Mus musculus
Database: Enrichr library RNAseq Automatic GEO Signatures Mouse
Study: GSE131300
Set type: genes differentially expressed between conditions of a GEO RNA-seq study

Up-regulated or higher (250):
Olr1, Deptor, P3h2, Clec7a, Pcdh7, Crip1, Arhgef3, Cd109, Slc7a2, Plpp3, Ifi206, Cavin1, Ccl22, Ccr1, Gpc1, Gsdme, Abtb2, Gimap6, Ldlr, Cd33, Cd200r3, Nt5e, Rgs16, S100a4, F2rl2,
Calr3, Adam19, H2-Ea, Ptprs, Col18a1, Il13ra1, Il1a, Mmp8, Rarg, Ext1, Tmem71, Tmem154, Clmp, Nyap1, Btg1, Smco1, Mad2l1bp, St8sia4, Agmo, Cd79a, Ifi213, Csf1, Tlr2, Procr, Slamf8,
Cuedc1, Adra2a, Ceacam16, Bst1, Cd74, Radx, Ptpro, Clec4n, Cd86, Sema4a, Xpo5, Icosl, Cxcl5, Map1a, Bcam, Cdkn2a, Nqo1, Gm21985, Pgk1-rs7, H2-Ab1, Ptger3, Fam171b, Arhgef40, Ccl9, Pcbp4,
Adam33, Bcl2a1d, Egf, Dock4, Smpdl3b, Fcgbpl1, Flywch2, Eya4, Creld1, Arnt2, Spns2, Cast, Axl, Treml6, Adh7, Ppp2r3a, Crym, Hsd17b7, Upp1, Ankrd37, Itm2a, Slc7a11, Traf1, Kcna3, Sp6,
Grap, Echdc3, Lif, Uchl1, Ccbe1, Cish, Blnk, Ptprz1, Nlrp3, Vwf, Trim36, Khnyn, Bnip3, Atp9a, Peli2, Mtmr11, B4galnt2, Xylt1, Phldb2, Dcbld2, Lyzl4, Pdpn, Ugt1a6a, Myh11, Ecm1,
D130007C19Rik, Mob3b, Stard13, Flnb, Ccl5, Cdkl2, Nos2, Alpk2, Foxp4, Layn, Gata2, Nherf2, Gramd2b, St8sia6, Dhrs9, Vnn3, Serpinb2, Cd9, S100a6, Cntnap1, Rhoj, Lzts2, Alox5, Carmil1, Tmcc1,
Ptgir, Egln3, Arg1, Arhgap22, Rbpms, Snca, Cspg5, Plxdc1, Col24a1, Lrrk2, Pex26, Mmp2, Ptgs2, Ccng2, Ptges, Shroom4, Srgap3, H2-T7, Plaur, Pls3, Acp3, Inhba, Flrt3, Adamts4, Map6,
Ntng2, Stom, Bcl2, Ak4, Cybb, Fjx1, Snx7, F3, Cx3cl1, Ctsk, H2-M2, Lpin1, Slpi, Crip2, Tnfsf13b, Bend6, Cxcl3, Jag1, Pf4, Gm21970, Cd5, Lad1, Trim29, Lims2, Zfp827,
Egr2, Acsl1, Dtnb, Mgll, Dok7, Fam162a, Mmp13, Angptl2, Pappa2, Ifi27, H2-Aa, Ifi209, Gm5587, Aldoc, Malt1, Mmp9, Sowahc, Tubb2b, Atp8b2, 1700088E04Rik, Plk2, Tnfsf8, Klrb1a, Gm8797, Gpr55,
Extl2, Il20rb, Gm12070, Ankrd23, Tmem119, Dnaaf4, Ypel2, Prr5l, Cd36, Wnt6, Chadl, BC025920, Tnfaip2, Zfp532, Gm2810, Gm6061, Cdkn2b, Peg10, Slc1a2, Eng, Serpini1, Syt7, Flrt2, Galnt9, Osgin2

Down-regulated or lower (250):
Chpf, Sema4c, Lrrc25, Serpina3f, Slc39a14, Tfrc, Vamp5, Gpr65, Ctsh, Rbfa, Lbh, Zfp217, Ggact, Ehd4, Snta1, Pvrig, Slc52a3, Ifit3, Usp12, Gm20458, Upk3b, Hck, Scarf2, Elovl1, Gm10145,
Gm13378, Tbcb, Gm45140, Pgcka1, Saa1, Cyria, Ddx3y, Dtx2, Rhog, Galnt2, Dhrs1, Ociad2, Nsf, Abca4, Ssbp4, Ada, Cfl1, Arhgap26, Treml4, Acsf2, Tubb2a, Mrtfa, Dmwd, Ms4a6b, Pygm,
Nrgn, Fam78a, Uty, Enpp1, Tle4, Inpp5b, Gm12435, Gm17709, Pgap6, Irgm2, Tes, Sh3bp1, Ptpn1, Rpl38-ps2, Drc4, Arl4d, Kptn, Azin1, Tmem51, Bad, Rasgrf2, Fcrl5, Bin2, Gm21992, Acsl5,
Nhs, Mtr, Gm13294, Themis2, Entpd6, Ist1, Flot1, Rsu1, Zbtb34, Ifit1, Fdx2, Cnn2, Csk, Gm17084, Mrpl57, Steap4, Irak4, Bahcc1, Pparg, Cela1, Slc39a8, RP23-389K5.5, Raver2, Pik3cd, Cd300e,
Hsd17b10, Stub1, Tlr9, Camkk1, Sh2d1b1, Calhm6, Ccnj, Sdhb, Dynlt1b, Hpgds, Slc16a6, Card11, Pik3c2b, Nectin2, Ptpn18, Pcp4l1, Zfp703, Spats2l, Serpina3i, Rac2, Gm13835, Gemin4, Rps6ka1, Samhd1, H3f3a,
Tmem171, Rab31, Itga6, AB124611, Cox5a, Etv5, Nme4, Zdhhc6, Bcl3, Amd2, Il2ra, Sys1, Ntpcr, Tbc1d16, Tmem120a, Acaa1b, Nat8l, Atf6, Adnp, Srf, Fgd2, Mok, Ccdc149, Gpr183, Ticam1,
Erf, Serpina3g, Gm28900, Sos1, Pdcd2, Hoxa4, Eif2s3y, Taf12, Kdm5d, Foxp1, Vrk2, Cd244a, Cep41, Gm28539, Tmsb15l, Plxnb3, Rpl9-ps6, Pxk, Sfxn5, Atp8a1, Actr3, Twf2, Il18bp, Ccm2l, Mtfp1,
Dhx58, Lrp5, Tmem176a, Ppm1h, Igtp, Gpr31b, Actr3-ps, Enpp2, Med11, Ifi202b, Egln2, Ednrb, 3830403N18Rik, Pou3f1, Fcgr4, Sod1, Sipa1l1, Ethe1, Ccl8, Lpxn, Kif19a, Elmo1, Igkv16-104, Adgre5, Itga9,
Cmpk1, Gm3650, Rhobtb2, Ift22, Paox, Magi3, Espn, Pard3b, Tbc1d13, Zyx, Mrpl2, Tab2, Gm15516, Gm43552, Cabp4, Pdlim4, Tm7sf3, Btg3, Trappc2, BC147527, Hsbp1, Spic, Clcn5, Gm5637, Adam3,
Gpd1, Idi1-ps1, Adk, Atp11a, Nrap, Stat3, Pkp4, Serpina3h, Cotl1, Dse, Il4ra, Blvrb, Prkar2a, Ipcef1, Gm27029, Sting1, Midn, Ndrg1, Rab5c, Nr1h3, Sgca, Gm19680, Gstp1, Capzb, Cnksr3
